Organism: Homo sapiens
Source: Harmonizome dataset DeepCoverMOA Drug Mechanisms of Action
Set type: drug perturbation
Association: gene-small molecule associations by differential expression of gene following small molecule perturbation
Measurement: protein expression by mass spectrometry

High expression (100):
HMOX1 FTL DERPC CYP4F11 SRXN1 ALAS1 GCLM SESN2 TXNRD1 GCLC ABHD4 SLC7A11 E2F2 ABCB6 TRIM16 ZFP36 TSPYL2 SYTL4 ZNF268 MAP2 FBXO17 KLHL20 ATP6V0D1 FTH1 GDF15
LAPTM4A MLH3 CBR3 NQO1 LEPROTL1 NQO2 SYDE1 TBC1D31 CCNE1 GPN2 PROS1 PIR TYRO3 KIFC3 ZUP1 ORC1 APOBEC3B NUMBL NCOA7 AEN GSR ME1 GPC1 MACIR ASF1A
LRRC41 CPPED1 PGAP4 BCL2L12 WDR45 CLU DNAJB4 SQSTM1 OIP5 BRCA2 PSRC1 TROAP MAP1LC3B2 ZRSR2 SEPTIN5 BAG4 CYCS CDK6 COPS4 LGALS8 UPP1 IRS2 RNASEL GPAT3 TMEM9
TRAF3IP2 CCNDBP1 TMUB1 TBPL1 PUM1 ZFP62 FUBP1 ZNF567 LAMB3 MT-ND5 BHLHA15 CCN1 B4GALNT1 SYTL3 RIMOC1 UGDH PRAME STEAP1 UBE2A ATG4A CASP4 CTSV BLVRB GCH1 ADAM17

Low expression (100):
MYT1, ADPRH, TTN, NEK4, MT2A, SENP7, CES3, MT1E, MT1X, RNF220, BLTP1, EPB41L4B, FHL3, ALPK3, WDR19, MT1L, SORL1, PHF5A, MPV17, RABGAP1L, ZNRD2, BANF1, TCF7L2, GALK2, PLOD2,
WNT16, CDK18, ZNF428, PABIR2, DXO, TMCO6, TK2, CYP51A1, FRMD5, PDK1, AGRN, SORT1, ITGB4, FAM171A1, S100A6, PTMS, TNS4, IMPACT, KLF4, ZNF827, SDHAF3, GCAT, NUCKS1, PTTG1IP, PLPP3,
TIAM1, HINT2, DENND5B, DEPDC1, MXRA7, AHR, JMJD8, CSRP1, TNFRSF6B, KDM5A, EXD2, AHNAK2, H1-0, PACC1, LIMS1, MARCKSL1, PRR3, TSTD1, RAB38, MCM9, SPRTN, FRAS1, RNF14, VSNL1, PEG10,
PLEC, FBXW4, SEC61B, TST, TM7SF2, SUMF1, VAPA, SLC30A9, GLG1, TJP3, ZNF652, KMT5A, NAA80, ADIRF, MAGI1, RAI1, STARD7, ZNF460, PER1, SOX4, ABHD14A, TYSND1, COL6A1, ARIH1, ODAD2

Gene set: 4-Nitropiazthiole
Link: https://pubchem.ncbi.nlm.nih.gov/compound/81062
